Organism: Mus musculus
Source: Enrichr library RNAseq Automatic GEO Signatures Mouse
Set type: genes differentially expressed between conditions of a GEO RNA-seq study

Up-regulated or higher (250):
Ppfia4, Ankrd63, Ms4a7, Was, Aldh1l2, Dclk2, Slc40a1, Eda2r, Fcgr2b, Draxin, Grm7, Dagla, Spock3, Spi1, Cd300lg, C1qtnf7, Jam2, Oxtr, Cdh13, Tmem204, Trbc2, Tns4, Ugt1a6a, Gngt2, Bglap2,
Inpp5d, Peli1, Rab3il1, Rgs10, Cpz, P2rx7, Zim1, Fes, Fcer1g, Slc16a12, Fermt3, Cd22, Nuak2, Hpgds, Cyth4, Mfap3l, Aspn, Spire1, Aknad1, Cdh5, C1qa, Slco2a1, Dspp, Loxl4, Cav1,
Cemip, Dct, Slc35a5, Irgm2, Plcb2, Gm14267, Htr1b, P3h2, Prnd, Rnf112, Bgn, Gcnt2, Gucy1b2, Tifab, H2-DMa, Krt6a, Clic5, Tie1, Syt12, Fgd5, Dmp1, Parp9, Egfl7, Rasal1, Myc,
Gnai1, Cyyr1, Nrros, Cilp, Cadm2, Kcnh2, Laptm5, Cavin1, Akr1c14, Stab1, Eln, Hdac9, Cdh17, Ripor3, Sele, Iigp1, Rspo3, Astn2, Cd68, Jcad, Atp2a3, Lrrc25, Chp2, Npy, Arhgap30,
Epas1, Gpr65, Itih5, Per1, Cxxc5, Boc, Cnr1, Slc6a2, Clec4a2, Krt6b, Stard5, Penk, Sema7a, Afap1l1, Pirb, Ace, Rasip1, Ltb4r2, Pik3ap1, Tnfrsf23, Snph, Stard9, Adamtsl2, Hmox1, Ahr,
Csn3, Cnst, Fmnl1, Cx3cl1, Sptlc3, Col15a1, Igfbp7, Kdr, Pcdhga8, Bbc3, Sp100, Pecam1, Tgtp1, Irf8, Tyrobp, Irf5, Pax9, Cdhr1, Wfdc17, Prelp, Cd300c2, Oas1g, Arhgap24, Fcgr3, Gap43,
Scx, Sema3c, Armh4, Pcdh1, Htra1, Hcls1, Abcc3, Hyal4, Ephx1, Egr3, Rundc3a, Ablim3, Dll4, Adam15, Aldh3a1, Tinagl1, Gda, Svop, Inhbb, Phactr3, Tenm2, Ccdc194, Adnp, Rassf4, Gpr68,
Mkx, Gria1, Apobec1, Itgb2, Vegfd, RP23-253I14.4, Dpt, Mdga2, Bcl3, Selplg, Clec2d, Grina, C1qb, Gm7832, Pop4, 9930111J21Rik2, Ctsc, Sfrp4, Tmt1a, Usp2, Lyz2, Cd34, C1qc, Tnfrsf1b, Cd300a,
Cebpd, Stat3, Vcam1, Trim30a, Chi3l1, Adgre1, Ctss, Klf2, Plvap, Pcdhgc5, Dcxr, Aqp1, Slc35d3, Cd53, AI607873, Hlx, Adra1d, Them5, Hpgd, Gm31520, Casp1, Wdfy4, Oas2, Mpeg1, Gjb6,
Ramp2, Rbp1, Ano3, C1ql2, Slc25a37, Gm30191, Syk, Arhgap45, Ms4a14, Lyn, Ptprc, Nckap1l, Adamtsl1, Zmat3, Dab2, Krt15, Mapt, Cxcl14, Pgbd5, Eng, Arhgef15, Syn2, P2ry6, Slc4a1, Rtl9

Down-regulated or lower (250):
Tagln, Gdf5, Sec63, Tspan15, Grpr, Rab27a, Ern1, Golga3, Pcsk6, Myl9, Mmp17, Adamts5, Ildr2, Larp4b, Sec16b, Actn1, Dusp10, Ncam1, Esyt2, Otof, Rab11fip1, Zfp385b, Cela3b, Tmtc4, Myh11,
Tgfbr2, Pxdc1, Gm45062, Ckap5, Pxylp1, Slc26a2, Fam3c, Hsd11b2, Pik3c2a, Pag1, Aldh18a1, Nrn1l, Coprs, Dpf3, Angpt2, Qpct, Unc45a, Kcnip2, Crhbp, Sstr2, Stx2, Wfikkn2, Gm15899, Tent5a, Arhgef37,
Shtn1, Chst1, Wdr12, Lrrc15, Oprd1, Eif4a3, Cbln1, Mapkbp1, Sp6, Rassf10, Dgat2, Tmod3, Pdcd1lg2, Gpt2, Lrrc3, Adamts16, Adgrg6, Rps8-ps5, Specc1, Tlr5, Lmnb1, Hunk, Tmem215, Caln1, Cog3,
Nptx1, Stmn4, Tuba1a, Surf4, Nipal1, Bmerb1, Cdc42se1, Itpr1, Fancd2os, Plk4, Rasa3, Mtmr10, Tmem121b, Bhlhb9, Rmnd5a, Plekhg3, Itpripl2, Nptxr, Dlk2, Clstn3, Dpy19l3, Cldn20, Rab38, Pkdcc, Ttll11,
Ly75, Epha3, Col4a3, Acta2, Tanc1, Krt27, Arid3a, Col22a1, Ophn1, Rabif, Raph1, Ptch1, Stac3, Tcf7, Col4a4, Klhl25, Agap1, Fstl4, Wnt3a, Kcnk5, Rnf144a, Celsr2, Kcne2, Slc30a7, Pde11a,
Wfdc2, Arhgef2, Gm10409, Syt16, Camk1d, Srgap1, Tubb3, Oxct1, Vsnl1, Cacna2d2, Mmp13, Tmem229b, Cnn1, Pex3, Rai14, Tmem178b, Gm3020, Pi4k2b, Itgb6, Ctnna2, Stk24, Crhr1, Entrep2, Lrat, Mob3b,
Mafb, Kcnq5, Nin, Tspan6, Ica1, Lmtk2, Ntn1, Gm43720, Plcxd2, Coro2a, Shroom3, Map1b, Syt17, Pycr1, Tnn, Lmo7, Gtpbp1, Prkd3, Slc6a12, Lrrc17, Rbm46, Papss2, Rnf24, Lclat1, GM28038,
Sh3yl1, Dusp5, AIM1, Gm12873, Tesc, Tubb6, Aifm3, Gucd1, Apol7e, Prep, Runx2, Rims3, Gpat3, Efcc1, Exosc2, Fbln1, Prickle1, Cspg5, D430041D05Rik, Klf4, Kcnk3, Tmem108, Spon1, Gm13889, Gal3st4,
Gxylt2, Bok, Pmp22, Slc6a19, Tdrd7, Ccdc50-ps, Arsb, Fetub, Rap1gap, Nt5c3, Rassf3, Ksr2, Kcnb2, Plxna4, Lbh, Enoph1, Moxd1, Ell2, Col6a4, 1700025G04Rik, Cd24a, Ror1, Hck, Synpo2, Sec61g,
Rhob, Phldb2, Siral2, Krt82, Sgk3, Elovl2, Speer1m, Cd27, Vwde, Lrrc8c, Igsf9, Ctif, Arrb1, Thsd1, Pgam1, Phldb1, Rubcn, Zmpste24, Sbspon, Me2, Trib1, Aplp1, Gm9938, Itpripl1, Shisa3

Set: Runx2Fl Fl Gli1-Creert2 Incisor GSE146332 1
Study: GSE146332
